ITPR1 knockdown 96h PC3
Homo sapiens, Enrichr library L1000 Kinase and GPCR Perturbations

Set type: genes differentially expressed after knockdown, knockout, mutation or overexpression of the named gene
Resource: https://clue.io/

Up-regulated or higher (300):
ABHD17B, ACAA2, ACVR1B, ADAM18, ADCYAP1R1, ALPI, APBA1, APEX2, APOBEC1, ARHGAP6, ARHGEF6, ARK2N, ARPP21, ASCL1, ATAD5, ATAT1, ATF7, ATP2B3, ATP2C1, BAG5, BAZ2A, BCL3, BCOR, BMP3, BTNL3,
C1orf159, CACNB2, CACNG3, CADPS2, CALHM2, CARS1, CASP9, CBLB, CCN1, CCT8L2, CDKL1, CDKN1B, CDKN2A, CEMP1, CEP162, CFI, CHIT1, CHMP1A, CHMP2A, CHRNA4, CIDEA, CLDN8, CLMN, CNGB3, CNTFR,
COL17A1, COQ7, CORO7, CREBBP, CRTC1, CSNK1E, CTLA4, CYP3A43, DCLRE1B, DDN, DDX17, DDX24, DGKB, DHX32, DLG4, DMRT1, DNAH7, DNM2, DPF1, DRC8, DRP2, DVL2, DYRK1B, ECE1, EDA2R,
EIF3M, EMP2, EPHA3, EXOC7, EXTL3, F11, FAF2, FAM131B, FAM182B, FAM66D, FAM89B, FLJ20712, FMO5, FOXG1, FOXI1, FOXO1, FRAT1, FRMD8, FSD1, FUS, GAPDHS, GATAD2A, GBX2, GDF11, GFRA2,
GM2A, GPER1, GPR45, GPR6, GRIA1, GRIA3, GRIK5, GTF2F1, GTPBP4, GUSBP3, H1-6, H2AC11, H2AC14, H2BC14, HCFC1, HCN2, HMX1, HOMER3, HP1BP3, HPCAL4, HSD17B3, HSD3B2, HSPA12A, HTR7, HTT,
HYDIN, IGFALS, IGH, IGKV1-5, IGKV4-1, INPPL1, IQGAP2, ITGAL, JOSD1, KAT6A, KAT8, KATNB1, KCNA4, KCNH4, KCNJ10, KCNJ14, KCNK2, KCNQ1, KCNQ3, KHSRP, KIFC1, KIR3DL3, KMT2A, LAPTM4A, LHX6,
LILRB2, LIMK1, LINC00115, LIPC, LOC100286895, LOC730227, LRPPRC, LZTS3, MAP3K11, MAPKAPK5-AS1, MBD2, MBOAT2, ME2, MED18, MEF2A, MGAT5, MIEF1, MINDY2, MMP13, MNX1, MOK, MPDU1, MTO1, MYH6, MYL10,
MYLK3, MYOG, MYRIP, NDP, NDST1, NDUFAF5, NEUROD6, NFIL3, NMRK2, NUMA1, NUSAP1, NUTF2, OTUB1, PAPOLB, PCDH1, PCDHGA10, PDE4DIP, PDGFA, PDP1, PGLYRP4, PHACTR4, PHF20L1, PHLDB1, PKD2L2, PKP1,
PLCB2, PLCG2, POLR1C, POU2AF1, POU2F2, PPEF1, PPP2R1B, PRKCA, PRKG2, PRPF31, PRR3, PSG1, PTMA, PTPN21, PTPRA, RAB27B, RAD52, RASGRP2, RBFOX1, RFC2, RFX1, RGR, RMND5B, RNLS, ROR1,
RPL10L, RPL13, RPL3, RRN3P1, RRP8, SAA3P, SCG2, SCIN, SERPINA3, SEZ6L, SFRP5, SIAH1, SLC10A3, SLC25A4, SLC67A1-AS, SLC7A2, SLCO1C1, SLCO5A1, SMAD9, SNED1, SNRNP70, SNTB1, SOX2, SPATA31C2, SPATA6,
SPINK4, SPN, SPRED2, SPTBN4, SRR, SSRP1, SSTR1, STK25, SULT4A1, SUZ12, TAF9B, TBCD, TBX6, TEDAR, TFAP4, TM9SF4, TMED7, TMEM238L, TNK2, TNNI2, TNPO3, TRAPPC10, TRMT9B, TSPAN32, TTC21B,
TTC38, TUBB3, TXK, UNC5B, USP22, UTY, VPS13C, VPS33B, VSIG10, WDR37, WWTR1, YBX2, ZC2HC1C, ZFY, ZNF165, ZNF214, ZNF287, ZNF384, ZNF480, ZNF493, ZNF696, ZNF770, ZP2, ZSCAN31, ZW10

Down-regulated or lower (300):
CAVIN3, RAP1B, TTR, IL23A, IKZF3, POU3F3, DSN1, RNF5, PLPPR3, CDC37L1, HPN, SMG7, HCFC1R1, ST3GAL6, OLFML2B, LRRC3, MICU1, ITGB5, ARHGEF11, CDKN2A-AS1, HLA-DOA, ERMAP, MAGEC2, SMARCD1, GAN,
SNX4, UFD1, RABIF, ZNRF4, DOCK5, THAP3, ZNF343, TPH1, PAX8, H4C13, RYK, REXO2, IRGC, GLS2, JAK2, CRYGC, TAP2, HMGN1, FPGT, TAF12, IL3, SLC22A1, CDKN1A, REG1A, ELAC1,
ASCL2, DCAF15, PYGO1, DGKQ, ST20, MACO1, N4BP1, TMPRSS2, KIF24, SLC13A1, PLEKHG6, GAPVD1, UBA3, DHX16, STX16, WWC3, RPS8, HGFAC, CLPS, AMPD3, TBKBP1, ADH7, HMG20B, GPT, MTF2,
KCNA2, METTL3, RIMS2, NIN, RPL27, PROC, ITSN1, STX6, NRDE2, SLC22A8, MTCL2, ZBTB44, MFSD12, MMADHC, CAMTA1, BRF1, SOX30, ZNF550, RXFP3, RRH, MRPS2, TNFSF10, RAB32, SENP7, COX10,
COPS5, UNC5C, BACH1, TRIM23, UMOD, CFAP74, TAPBP, TMBIM1, GTF3C3, NR6A1, HDAC3, ENOPH1, PLOD3, MAP3K9, EXOC2, RPL7A, TSR2, ALPP, RBP3, ADGRE1, TRPM6, ERICH1, PKP4, PLEKHF1, PDHB,
HRC, FAF1, GLB1L, IL12A, RAB22A, NAT2, MED20, LOC100507284, TRIM21, CLDND1, TRIP11, PIWIL1, CHRM5, SEPTIN10, CDCA8, BET1, UBB, PRDM13, SVEP1, NTN1, VPS54, SARDH, COLQ, PDX1, STRN3,
FOXL1, UTP25, BTBD7, KHNYN, COPS3, ASPM, PDE3B, MYO6, IDH3B, H2AJ, GABRA6, PSMB10, UMPS, AAAS, NEUROG1, GUCY2C, PTH1R, POMT1, PSMA2, RPS10, CHRD, RLN1, HAL, GPRC5C, HGSNAT,
GRIN2D, STX18, FGF8, SLC2A1, PDCD10, ANGEL2, SEMA4F, PLA2G3, OR7E19P, HAO2, NRIP2, WASL, ANKRD26, ZNF197, VPREB3, CCNB1, THAP7, GABRR1, UBASH3A, PLD1, EIF2B4, GLI1, IKBKB, CNR2, ARHGAP4,
DTX2P1-UPK3BP1-PMS2P11, ABCC1, ZNF35, PATJ, LOC100287590, POLE, TNS4, FOXD2, IDUA, NUFIP1, GTF2A2, DMC1, FGB, PTCH2, GPR137, CCDC70, SAMD4A, OR10C1, STARD7, P2RY6, ZKSCAN7, REL, TOMM40, PCLO, SLC29A3,
SLC5A12, YIPF6, RBM19, KLF3-AS1, STMN3, SLC16A8, TGDS, TNFRSF21, AOX1, PTPA, DUSP14, TRIM38, PRX, COPZ2, GADD45GIP1, ABCF2, ALDH1A2, BCL7C, PRSS1, FKBPL, NELL1, PCNX1, ITPR2, GHSR, TM2D1,
TIPRL, SPMAP2, SLC12A4, TSR3, TRPC7, FAM120A, RPS21, GOT2, ATXN1, ADRB1, TBC1D13, RPS18, CD80, HLA-DRB4, ABHD3, MORF4L1, TRPC4AP, RPL9, RTF2, EMX1, IKZF1, SCFD1, MED8, INTS15, TNP1,
ETS2, STATH, NANS, ERP44, PPDPF, MT4, RRAGB, CEP104, ATAD2B, SLC12A9, MAGEB1, ATP5MC3, SZT2, CKS1B, CYP4A22, GPC5, KLHL20, DNASE1L3, MRPS14, KRT35, ADRA2C, STIL, RAD51, RPL29, OR12D2
